Set: AA-59-HG56_10uM
Species: Homo sapiens
Database: Harmonizome dataset NIBR DRUG-seq U2OS MoA Box Gene Expression Profiles
Description: Dose=10uM, Metolazone, Carbonic Anhydrase Type VII Inhibitors targeting CA4, CA5A, CA7, CA12, CA5B (Novartis, 4170)
Link: https://pubchem.ncbi.nlm.nih.gov/compound/4170
Set type: drug perturbation
Association: gene-drug perturbation associations by differential expression of gene following drug perturbation
Measurement: gene expression by RNA-seq

Increased expression (56):
FKBP1A, KRT18, SF3B6, MRPL37, PRDX2, SERP1, RPL31, RPL28, VAPA, RPS18, FLOT1, C12orf57, CDC20, ECI1, UBE2C, ADIPOR2, TIMM8B, LGALS1, TPM2, CUEDC2, SAP30BP, CIB1, HHATL, UBTF, CORO1C,
CSNK2B, ABHD14B, UBXN1, UBC, PSMC3, PCBP2, ATP5F1D, PPDPF, TMEM258, HMGA1, RPL36A-HNRNPH2, MMADHC, SNU13, UCK2, RRP9, SHANK3, IDH3G, RPS5, LSM7, SNRPD2, LAS1L, NT5DC2, NAA60, ADRM1, PRRX2,
EIF5AL1, POLR2F, DPM3, TXNRD2, YDJC, MORF4L2

Decreased expression (37):
- ZNHIT3 (zinc finger HIT-type containing 3)
- MBTPS1 (membrane bound transcription factor peptidase, site 1)
- MAGT1 (magnesium transporter 1)
- UBE2E1 (ubiquitin conjugating enzyme E2 E1)
- ADGRB2 (adhesion G protein-coupled receptor B2)
- TM7SF3 (transmembrane 7 superfamily member 3)
- POTEF (POTE ankyrin domain family member F)
- CAP1 (cyclase associated actin cytoskeleton regulatory protein 1)
- TARDBP (TAR DNA binding protein)
- APEX1 (apurinic/apyrimidinic endodeoxyribonuclease 1)
- PLEKHA8 (pleckstrin homology domain containing A8)
- SP100 (SP100 nuclear body protein)
- TUBB6 (tubulin beta 6 class V)
- PEX26 (peroxisomal biogenesis factor 26)
- SNX1 (sorting nexin 1)
- RPL10A (ribosomal protein L10a)
- CLNS1A (chloride nucleotide-sensitive channel 1A)
- AQR (aquarius intron-binding spliceosomal factor)
- SPARC (secreted protein acidic and cysteine rich)
- ATP11A (ATPase phospholipid transporting 11A)
- MTUS1 (microtubule associated scaffold protein 1)
- MAPK14 (mitogen-activated protein kinase 14)
- KIF2A (kinesin family member 2A)
- GTPBP4 (GTP binding protein 4)
- HBP1 (HMG-box transcription factor 1)
- COBL (cordon-bleu WH2 repeat protein)
- RPS3A (ribosomal protein S3A)
- LTAP1 (lipid transport auxiliary protein 1)
- TRAM1 (translocation associated membrane protein 1)
- SVBP (small vasohibin binding protein)
- ANAPC11 (anaphase promoting complex subunit 11)
- ARF4 (ARF GTPase 4)
- ST13 (ST13 Hsp70 interacting protein)
- TMEM51 (transmembrane protein 51)
- RPL7 (ribosomal protein L7)
- PAPOLA (poly(A) polymerase alpha)
- CARD16 (caspase recruitment domain family member 16)
